Gene set: INSR
Species: Homo sapiens
Database: Harmonizome dataset CM4AI KOLF21J CRISPRi Gene Perturbation Atlas
Description: insulin receptor. After removal of the precursor signal peptide, the insulin receptor precursor is post-translationally cleaved into two chains (alpha and beta) that are covalently linked. Binding of insulin to the insulin receptor (INSR) stimulates glucose uptake. Two transcript variants encoding different isoforms have been found for this gene. [provided by RefSeq, Jul 2008] (NCBI Entrez Gene Database, 3643)
Set type: gene perturbation
Association: gene-gene perturbation associations by differential expression of gene A following perturbation of gene B
Measurement: gene expression by RNA-seq

Increased expression (222):
LOXHD1, S1PR1, GPRASP3, NHLRC4, RNF39, NR5A1, RNASE1, NPFF, BAHCC1, RPS20, PSMA8, TMPRSS11A, CLEC4G, TRIM15, OR2A14, LRRN4, PLK5, OTP, C22orf31, C9orf152, PSORS1C2, SMIM31, CD79A, GSDMA, KBTBD13,
NPPC, HEATR9, CTRC, SRMS, SCGN, HLX, MVP, BEST3, NRN1, NAPSA, P2RY8, MPST, CHRND, CD19, BTK, MEF2D, MSC, RSPO1, STRA8, NDUFA8, UBE2U, C1orf141, TMEM72, CCT6A, PAX6,
PAX9, DSG3, DGAT2L6, DDN, DDT, NRAP, OR10A4, SLC25A41, TPST2, GJA10, FOXR1, OR51L1, FPR2, LOC114841035, BNIP5, TCIM, STYXL2, PHF24, KY, ALX4, PNLIPRP1, TCERG1L, SPATA31C2, FAAP20, TERB2,
SPEGNB, WASL-DT, LINC02268, CPNE8-AS1, ZNF593OS, SMIM35, KRABD1, ARMH2, UBE2L5, SPRR2A, WDR64, MIOX, PRR18, SH3TC1, FAM171A2, SIM2, C10orf67, CALCA, OR7C1, ARL5C, BRCC3, CCR7, BARX2, MYPN, TSPAN8,
VSIG2, SYT15, CCDC42, PRG4, WNT9B, SAMD11, CMAS, CD300LG, CD69, SLC7A4, EREG, KCNA6, CST1, OTC, HHATL, CLRN3, STK38L, DUOX2, PCDHGB2, PCDHGB4, DDX4, PLGLB2, WDFY4, DBX2, CMTM1,
KCNC2, HS3ST6, MRPS28, C2orf66, KAZALD1, GOLGA6B, SLC6A20, CD28, TRIM7, ORM2, TSPAN19, ADGRL4, GPR146, GOLGA8M, CTSO, CTSG, SERINC4, EMP1, NIF3L1, MRPL16, LRRK2, C20orf144, CTXN2, NT5C1A, RAD9B,
OC90, ASCL5, NLRP3, GALNT5, CRX, OXER1, LANCL3, OR52I2, SERPINC1, IL37, SPAG8, MPP4, HBZ, MUC20, HBM, RHO, BMP3, ZAP70, OR4D9, SPHK1, CHRNB2, GPRC5A, ADAM21, CIB3, GRAPL,
APOL4, DEFB134, CYP2C19, TGM5, SLX1A, GLTPD2, TMPRSS13, RBBP8NL, AGAP6, CAMK2N2, DPPA4, RPS6, ZNF256, C5AR2, ERCC8, UQCC5, KIAA1614, LIAT1, ACSS3, LPAR4, TBC1D23, THYN1, NT5C3A, H1-1, GPX1,
CFAP70, GCNT7, FUT1, CARD8, ELOF1, FLYWCH1, BECN1, WIPI2, BACH1, CHRAC1, GLRX, PANX1, MRPL36, H1-2, BTBD7, CKMT2, RPF2, SLC5A3, RRS1, DHX40, CDIN1, KLF7

Decreased expression (133):
CDS2, DEF6, INSR, BHMT, PTCD1, TMEM79, RGL4, KDM6B, BMP8A, CCDC92B, GAP43, FGD4, DKK2, SGMS2, SULT1C2, VSIG10L, CASP9, SNX9, CFAP161, CPLANE1, ARC, FKBPL, C2orf72, CCER2, GOLGA6L10,
SLC67A1, DYM, COL23A1, NHLRC1, LIPG, AKAP5, DLG2, STK11, SPEF2, NRM, SCUBE2, CTTNBP2NL, FBXO48, ABCB9, MAT1A, ART4, ADGRG5, KDM1A, RAB3IP, AP1G2, ETV3, ODR4, ATG7, IDUA, CIMAP3,
STC2, SPIB, ITPRIP, MRFAP1L2, LOC390937, ATP1A4, ZNF492, AGTR1, CD1D, ANKS4B, PCBD1, PCDHA6, SMIM17, RHEX, MUCL3, CCDC178, ERFE, TTLL13, GPRC6A, GMCL1, IMPG2, CLOCK, RBMS3, TSLIG3C, H4C14,
HCST, TRPM2, B3GNT8, GPR12, SLC37A2, MYL3, DNAJB14, TLDC2, FGF9, PRSS22, SCIN, RDH16, KPNA7, LCN2, CCDC68, CBX8, TUBB1, GLRB, A1CF, PTGDS, C2orf80, MRO, PHTF1, ZIC3, UGT3A2,
MAPDA, FAM163A, METTL6, RPA2, SH3BP4, ADAMTS18, TMEM102, PMP22, OSBPL10, CREB3, CALD1, MYO3A, XRCC1, UST, SLC49A3, TRAM1L1, NKD2, RALGPS2, HTR1F, KLB, NECAB2, CHRNA10, STOML1, GFUS, FAABTP,
RTF1, TSPAN17, PRR16, PSMD10, LIMD1, AHRR, FMN1, MRPS31
